CPC014 MCF7 6H-s1172-10.0
Homo sapiens, Enrichr library LINCS L1000 Chem Pert

Set type: genes differentially expressed after treatment with a drug or compound
Resource: https://clue.io/

Up-regulated or higher (37):
- ABI2 (abl interactor 2)
- ADCYAP1 (adenylate cyclase activating polypeptide 1)
- ADH5 (alcohol dehydrogenase 5 (class III), chi polypeptide)
- ALMS1 (ALMS1 centrosome and basal body associated protein)
- AMDHD2 (amidohydrolase domain containing 2)
- APOE (apolipoprotein E)
- ARID5B (AT-rich interaction domain 5B)
- BATF (basic leucine zipper ATF-like transcription factor)
- BHLHE40 (basic helix-loop-helix family member e40)
- CBFA2T2 (CBFA2/RUNX1 partner transcriptional co-repressor 2)
- CDC20 (cell division cycle 20)
- CDC45 (cell division cycle 45)
- CFH (complement factor H)
- CIZ1 (CDKN1A interacting zinc finger protein 1)
- CLEC4A (C-type lectin domain family 4 member A)
- CLPX (caseinolytic mitochondrial matrix peptidase chaperone subunit X)
- CLTA (clathrin light chain A)
- COL1A1 (collagen type I alpha 1 chain)
- COLGALT2 (collagen beta(1-O)galactosyltransferase 2)
- COMT (catechol-O-methyltransferase)
- COPZ2 (coat protein complex I subunit zeta 2)
- CPS1 (carbamoyl-phosphate synthase 1)
- CRISP1 (cysteine rich secretory protein 1)
- CYP1A2 (cytochrome P450 family 1 subfamily A member 2)
- DLGAP4 (DLG associated protein 4)
- DPM2 (dolichyl-phosphate mannosyltransferase subunit 2, regulatory)
- DPM3 (dolichyl-phosphate mannosyltransferase subunit 3, regulatory)
- DSG2 (desmoglein 2)
- EP400 (E1A binding protein p400)
- ESR1 (estrogen receptor 1)
- FLJ42627 (uncharacterized LOC645644)
- FOXG1 (forkhead box G1)
- FRMPD1 (FERM and PDZ domain containing 1)
- GYG2 (glycogenin 2)
- ITGA8 (integrin subunit alpha 8)
- NOTCH1 (notch receptor 1)
- TRIM13 (tripartite motif containing 13)

Down-regulated or lower (30):
ANKRD2, ANKRD36BP2, APAF1, ARHGDIB, ARHGEF40, ARMC8, ATP5MJ, ATP8B4, BAD, CD47, CNIH1, COL4A6, COL5A1, DEFB1, ELMO1, GPATCH3, GPLD1, GSTA1, HROB, IGFBP6, LSR, MPP3, MYL9, NPC1, OXCT1,
PRUNE1, SYNRG, TFDP1, ZC2HC1C, ZMIZ1
